Organism: Homo sapiens
Source: Enrichr library Sciplex Drug Perturbation Signatures 2025
Set type: genes differentially expressed after treatment with a drug or compound
Resource: https://jaspar.elixir.no/

Up-regulated or higher (500):
AAGAB, AAK1, ABAT, ABCA2, ABHD2, ACVR1B, ADARB1, ADNP, AFG3L2, AHNAK, AMZ1, ANAPC5, ANK3, ANKRD18A, ANKRD46, ANXA2, APP, APPL2, AREG, ARHGAP12, ARHGAP29, ARHGAP35, ARID2, ARL6IP5, ARPC5,
ARSD, ARTN, ATP1A4, ATP2B4, ATP5MC2, ATP6V1C1, ATRX, ATXN1, ATXN7, B4GALT1, BABAM2, BACE1, BAZ1B, BAZ2A, BCAP31, BMP7, BMPR2, BPTF, BRD1, BRD2, BRF1, BRI3BP, BTBD9, BUB3, BUD23,
BZW2, CACNG4, CADM1, CALCR, CALM1, CALM2, CAMSAP2, CANX, CASK, CAV1, CBFA2T2, CCDC170, CCND1, CCT4, CD63, CDV3, CEMIP2, CEP350, CERS6, CGN, CHCHD2, CHD4, CHMP1A, CKAP4, CLCN3,
CLDN4, CLIP1, CLNS1A, CLSTN1, CNOT4, COBLL1, COG4, COX4I1, CRACDL, CSDE1, CSNK1G1, CTNNA1, CUTA, CXXC5, CYRIB, DAAM1, DCAF6, DCAF7, DDI2, DDX27, DDX3X, DEGS2, DHX36, DHX40, DHX57,
DHX9, DLC1, DNAH14, DNAJC22, DNAJC5, DNM1, DSCAM, DSPP, DYNC1H1, ECE1, EEF2, EIF1, EIF2A, EIF3B, EIF4H, ELK4, ELP2, EML4, EMP2, ENAH, ENO1, ENSA, ENTR1, EPHA4, EPN2,
EPRS1, EPS15, EPS8, ERBB3, ERH, ERMP1, ESR1, EXOC4, EYA2, FAF2, FAM133B, FAM217B, FAR1, FARP1, FAXDC2, FCHSD2, FHIT, FKBP4, FLVCR2, FNDC3B, FOXO1, FOXRED2, FUS, GAPDH, GATA3,
GFRA1, GLG1, GLI3, GNA12, GNA14, GNAI2, GNPDA1, GOLGA2, GOLGB1, GPHN, GPR137, GREB1, GRHL2, GSE1, H1-10, H2AJ, H6PD, HDAC8, HEATR6, HELZ, HIPK2, HLTF, HMCN1, HMGB1, HNRNPA1,
HNRNPK, HNRNPL, HNRNPU, HOMER2, HPRT1, HSP90B1, HSPA4, HSPA5, HSPB1, HSPD1, IER5L, IKZF2, IMMP2L, INPP4B, IQCE, IQSEC1, IRS1, ITPKC, ITPRID2, JAK1, JAK2, JARID2, JMJD1C, KCNK1, KDELR1,
KDM6A, KMT2A, KMT2C, KRT18, KRT19, KRT80, KTN1, LAPTM4B, LOC102724023, LRP10, LTAP1, LTBP1, MACF1, MACROH2A1, MALRD1, MAP3K1, MAP3K20, MAP4, MAP4K3, MAP7, MARK2, MAVS, MAZ, MBNL1, MCM4,
MED13, MED21, METTL16, MLEC, MLXIP, MORF4L1, MRPL13, MRTFB, MTCH2, MYO5C, NAV2, NCAM2, NCKAP5, NCOA4, NDUFAF6, NDUFS5, NDUFS6, NEK7, NEMF, NEO1, NF1, NHERF1, NKTR, NMRAL1, NOP56,
NPHP3, NPM1, NPRL3, NR2C1, NR2F2, NRF1, NRP1, NSD1, NUBP2, NUCKS1, NUP214, OPHN1, ORAI2, OSBPL9, PABPC1, PAPSS1, PARD6B, PARP1, PARP4, PATJ, PAWR, PCNX2, PCSK2, PDE7A, PDS5A,
PDZD8, PDZRN3, PEBP1, PERP, PFKP, PGR, PGRMC1, PHACTR2, PHF20, PHIP, PHTF1, PLCB4, PLEKHA6, PLK2, PMEPA1, POGZ, POLG2, POM121, POTEF, PPP1R13L, PPP1R8, PPP1R9A, PPP2R5E, PRICKLE2, PRLR,
PROC, PRPF6, PRRC2C, PRSS8, PSD4, PTBP3, PTMA, PTPN12, PTPN13, PTPRE, PTTG1IP, PUM3, PURB, QTMAN, RAB11A, RAB22A, RAB31, RABL6, RAD21, RAI1, RALGAPA1, RAPGEF1, RBBP6, RBM25, RDX,
RERG, REST, RGS17, RHOBTB3, RMDN1, RNF168, RNF169, RNF213, RNFT1, ROCK2, RPL12, RPL23, RPL3, RPL5, RPL6, RPL8, RPL9, RPS12, RPS16, RPS2, RPS21, RPS24, RPS3, RPS6, RPS6KA3,
RPS8, RREB1, RUBCN, RUSC2, S100A11, S100A14, SARS2, SCAF8, SCAMP2, SCUBE2, SDK1, SEMA3C, SEPTIN7, SERBP1, SERF2, SET, SETX, SFXN2, SGCG, SH3BP5, SH3D19, SHROOM2, SIDT1, SIRT7, SLC12A2,
SLC16A6, SLC1A5, SLC25A1, SLC25A2, SLC25A25, SLC35F5, SLC38A2, SLC39A11, SLC4A7, SLC6A4, SLC7A2, SLC9A1, SLX4IP, SMC3, SMG6, SMG7, SMIM14, SMURF1, SMYD3, SPRED2, SRRM2, SRSF4, SSBP3, SSX2IP, ST6GALNAC2,
STAT3, STMN3, STX4, STXBP5, STYXL1, SUCO, SULF1, SULF2, SUPT6H, SUSD6, SYNE2, TACC1, TAOK1, TASP1, TAX1BP1, TC2N, TCERG1, TCFL5, TEAD1, TET2, TET3, TFF1, TFF3, THADA, THOC2,
THSD4, THUMPD1, TIAM1, TMBIM6, TMED10, TMED8, TMEM120B, TMEM161B, TMEM164, TMEM39A, TMEM64, TMEM87B, TMSB10, TNPO3, TOB1, TOP2B, TOP3A, TPD52L1, TPR, TRAPPC9, TRIM33, TRIO, TRIQK, TSEN34, TSTD1,
TTC3, TUBA1B, TUG1, TUSC3, U2SURP, UBA1, UBE2D2, UBE2R2, UBE3C, UBL4A, UBR2, UBR4, UBR5, UBTF, UBXN4, UPF3B, UQCRFS1, USP1, USP32, USP48, UTRN, VASP, VAV3, VPS53, VPS72,
WASF2, WASHC4, WDR26, WWC2, WWP2, XBP1, XIAP, XKR6, XPR1, XRCC5, YIPF4, YY1AP1, ZFP64, ZHX3, ZKSCAN1, ZNF106, ZNF142, ZNF217, ZNF280D, ZNF609, ZNF652, ZNF721, ZNF791, ZNF800, ZRANB3

Down-regulated or lower (498):
PITRM1, SMAD2, ATP2A3, RBM39, TRPM7, SND1, MRPL41, NCOA6, OST4, SORT1, ANO10, SCD, MUSK, KIF23, GNGT1, SLC24A3, UBN1, EZR, SRSF1, FAM193A, LDLRAD4, SLC7A5, RPL18, TRAM1, EMC3,
SIPA1L1, CD59, PRKCE, RPRD2, MEIS2, FOXP1, KYNU, DBF4, FLNA, CSNK1G3, DCPH1, MPP7, NAA15, ZFC3H1, NFAT5, YME1L1, PAFAH1B1, KATNBL1, USP3, ZFAND3, DTD1, PRC1, METTL8, PPM1B, GAN,
PIGL, ZSWIM5, GK5, DNAAF9, GATAD2B, DENND4B, ZMYM2, BCL2, NUP98, UBE2H, GFPT1, NECTIN2, GNAS, TOP6BL, ST8SIA4, CENPP, DNAJC16, CKAP2, PTPRK, HS6ST3, SETD2, GPR137C, KRT8, BAZ1A, SLC12A9,
UBE2D3, TMEM117, UVRAG, MDM2, EEF1A2, RABEP2, HEXB, NUP153, ASTN2, SPIRE1, PSMC5, PPIG, CENATAC, TAF3, FANCM, KPNA2, COPE, LCORL, TSC2, SNX29, LONRF2, EPHA6, PBX3, MYO1D, GNA13,
ARFGEF1, XPOT, RDH11, CCSER1, ACTG1, RTN4, PTPRA, DGKH, VMP1, RNGTT, NUDCD3, PLK1, KIAA1671, RFX7, PDS5B, SLC31A1, KANSL1, CDC42BPA, ASH1L, BRPF3, SETD3, SSH2, ITGAV, HMGCR, SMARCA4,
NRG3, AGAP1, LRIG1, TBL1XR1, ZNF718, MLST8, CSNK1A1, PHTF2, TKT, NAP1L1, SLC35D4, SLF2, IRX3, SPTLC2, PPP1R10, LAMTOR4, COA1, LMBR1, TTC19, KHDRBS1, ANKRD17, LARGE1, MGRN1, TENT2, PPM1H,
PIP5K1A, CD9, N4BP2L2, ATAD2, SSR3, LAPTM4A, ADGRV1, BCAS4, RBM12B, STARD10, APPBP2, ZNF148, RBM15, MRPS23, GTF3C1, WWOX, VCL, PLCB1, NSMCE2, CMTM6, SPATS2, CUX1, YWHAZ, TFDP2, KDM2A,
WDR62, ESRP1, ZCCHC7, PHF14, TMCC1, EPC1, PLXDC2, LITAF, BCAS3, EXOC6B, RPLP1, SERPINA3, RBM6, STRBP, HSP90AA1, PCCA, PIAS1, CNKSR3, RALY, NUMA1, SLC44A2, RBM5, FUT8, TP53INP1, ZC3H7A,
YPEL1, STK24, NOVA1, AK1, ARHGEF12, BAG6, OSBPL10, MYDGF, ORC4, RPL30, LGALS3BP, MAPT, XPO1, TRA2A, RUNX1, USP15, CCT7, AKAP13, PACS1, HSPA1A, PIGU, STRN3, ATP5MG, KPNB1, CTSD,
ZFR, SQLE, CCDC6, FTO, KNOP1, CDYL, CALR, CTNND2, MFSD11, ELAPOR1, PHC3, AP2M1, PCSK6, UNK, PIGT, ISG15, TXNDC16, CMTM4, UBAP2, RPL28, ZNRF1, ARFGEF3, ZSWIM6, ARID3A, PAPOLA,
PDE8A, PA2G4, DTNA, SLC9A2, PRKAR1A, ACLY, RHPN2, NALF1, PYGB, KNL1, TUBB4B, CHPF, KMT2E, BAG3, G2E3, PCDH7, CPA6, TUBD1, RBM47, IFITM3, SNX14, USP9X, MCM3AP, PSMD7, TSC22D1,
SPECC1, ACOT7, DENND5B, DRAM1, IGFBP5, CLIC1, TICRR, EIF4A1, SEC11A, MYOF, GGA2, ACTR1A, DNAJC1, DDX17, CHD3, PTPRJ, NDC1, POLK, TRPS1, NAV1, NCOA1, ANKS1A, LLGL2, EPHB4, ESYT2,
GIGYF2, MYO1E, CERS2, NR2C2, CENPE, ADAMTS19, TMPRSS4, SMU1, MAP2K4, ERBB4, SPOP, SYAP1, CLIC4, IFT22, ZMYND11, APOD, CHLSN, NUDT19, DLGAP3, ACTN4, VKORC1L1, RAB11FIP3, NAALADL2, TOP2A, NCOA2,
SRGAP2, RPS17, CUL3, RAB7A, EVL, SLTM, TPM4, GAS2L3, IFI6, PRMT2, RGS6, IGF1R, CLTC, AP1G1, ADCK1, G3BP1, SELENOI, ZER1, MORC3, RACGAP1, USP14, MAN1A1, DPY19L4, TCF7L2, TMEM132A,
WDR33, BSG, SPINT2, SENP6, MIS18BP1, NSD2, MACROD2, RPS6KB1, STAU1, SENP7, SNTB2, AARS1, MECP2, CDK17, CLASP1, CKAP5, UBR3, SCYL1, MPZ, NONO, PDE6D, ENOSF1, COX6A1, BLVRB, RHEB,
BRMS1L, ARPC2, NCOR2, UGGT2, TRMT2B, ARHGAP10, CAPRIN1, SYTL4, ARID1B, RAB11FIP1, ADCY9, RGS3, CLU, MAP4K5, SACK1B, RUVBL1, HSPA8, WWP1, HSPH1, UIMC1, PPP3CA, SH3BGRL, MAST4, TPT1, ANO6,
GEN1, KDM3B, PUM2, KDM5B, ZDHHC7, MINK1, KDELR2, MKI67, ERGIC1, ASPM, BTRC, XPO5, ATXN10, TPM3, ACTR2, TRIM28, AFF4, NUDC, STX5, CHD9, SETBP1, LIN52, ORC3, FGF13, GMPS,
RCOR1, SOS1, CSPP1, PUM1, H3-3B, PSEN1, SOD2, SKA2, LRP1B, ELF3, DNAJC11, BRIP1, PRKAR2A, PPM1D, ZNF638, PER2, TRNAU1AP, SDF4, HIVEP3, CLCN7, SYT10, FBXO34, TK1, CDC42BPB, SETD5,
TOM1L2, SLC35E3, IDI1, SMURF2, SIPA1L3, CHRNA5, TAOK3, LDLR, RC3H2, RFWD3, RPL37, PPP4R1, MRPL57, ATP5F1E, NCOA3, ELOF1, KIF3B, FOXO3, RC3H1, PDCD4, VWA8, PTGES3, SRMS, SVIL, EIF2S1,
HSH2D, TMEM150C, MPG, MKLN1, DDX6, GSTCD, WBP4, DAPK3, LRCH3, ABHD18, AKAP8L, PARD3, TBL1X, TPX2, NRDC, KIF18B, ABCA5, STARD13, USP20, PRR11, XRCC4, APBB2, DNAJB1

Gene list: MCF7 IVOSIDENIB 100NM 24H
